Gene list: Metabolome Pcb 126 Glyphosate GSE109565 4
Species: Homo sapiens
Database: Enrichr library RNAseq Automatic GEO Signatures Human
Study: GSE109565
Set type: genes differentially expressed between conditions of a GEO RNA-seq study

Up-regulated or higher (250):
A1BG, ABCA8, ABHD16B, AC004980.7, AC008072.1, AC008810.1, AC114812.10, AC244489.1, ACE, ADAMTS5, ADGRF1, AGK, AL135745.1, AL513412.1, ALK, ANKRD18B, ANKRD44, APBA3, ARHGAP30, ARID3A, ARL17B, ATF1, ATP2B2, AVEN, BEND3P3,
BMPR1B, BORCS5, BP-2189O9.2, BTBD19, C1orf52, C1QTNF3, C6orf47, CAMK2N2, CAPS2, CCDC144BP, CCDC40, CCDC7, CCDC8, CCNJ, CD200R1L, CDCP1, CEMIP, CFAP74, CFAP92, CGB7, CHST6, CKLF-CMTM1, CKMT1A, CLDN4, CSF2RA,
CTAGE4, CWF19L2, CYB5R4, CYP46A1, CYSLTR1, DCTPP1, DENND2A, DNAAF1, DNAJB11, DNAJC27, DPM2, DYNLT2B, ECHDC2, ELAC1, ELMOD2, EPYC, EVA1B, EVC2, FADS6, FAM153A, FAM181B, FAM186B, FAM86B1, FANK1, FAP,
FCRL1, FKBPL, FLJ42102, FO538757.1, FST, GALNT4, GALR1, GARNL3, GAS6, GEM, GFER, GJD3, GLRX2, GORAB, GPATCH2, GPR135, GPR22, GPRASP1, GRAMD4P3, GRIA4, HCG4, HERC3, HLA-DQA1, HOPX, HS3ST1,
HSD17B13, HTN1, IFNE, ING4, ITGB3, KCNAB2, KCND3, KCNJ6, KCTD21, KLF8, KPNA5, LAT2, LDHAL6CP, LDLRAP1, LECT2, LEF1, LIAS, LPAR2, LRRC25, LRRTM2, LSM7, LURAP1L, MAB21L3, MACC1, MAP3K7CL,
MASP1, MCAM, MCF2L2, MEP1B, MIPOL1, MMP13, MMP2, MMRN2, MORC4, MYBPH, MYH3, NLRC5, NME1-NME2, NMNAT3, NOPCHAP1, NTRK3, NUP35, NUP62CL, NUTM2D, OGFOD1, OR11A1, OR7D2, OSBPL3, PABPC1L, PAGR1,
PALM2AKAP2, PAQR8, PATE2, PCDHGB9P, PDCD4, PDE4C, PDE6A, PFN1P2, PGBD2, PINLYP, PIP5KL1, PLCXD2, POU2AF1, PPIC, PRDM16, PRSS53, PSG5, PSG6, PTPRB, RAB3B, RAB4B, RBIS, REEP2, RGS7BP, RHEBP2,
RHNO1, RNF25, RP1-76C18.1, RP11-111F5.5, RP11-1223D19.1, RP11-152F13.13, RP11-192H23.4, RP11-241F15.3, RP11-250H24.2, RP11-455G16.1, RP11-47I22.4, RP11-514P8.6, RP11-526D8.11, RP11-536C10.3, RP11-80H5.5, RP13-726E6.2, RPS2P46, RRP15, RSPH1, RUNX1, S100A14, SARM1, SCART1, SEC14L5, SERTAD4BP,
SGSM1, SH2D6, SKAP1, SKINT1L, SLC15A1, SLC27A5, SMG1P6, SNAI3, SPDYE10, SPDYE15, SPINDOC, SPP2, SPRED3, SRD5A1, SSUH2, ST20-MTHFS, STK17B, SYN1, SYNM, TBC1D3L, TBX19, TDRD6, TM2D3, TM4SF20, TMEM45A,
TNFRSF14, TNFRSF1B, TRIM55, TSPYL4, UBE2F-SCLY, UGT2B29P, UPF3B, VENTX, VWA7, WNT4, YJEFN3, ZC2HC1A, ZC3H11B, ZC3H11D, ZDHHC15, ZKSCAN3, ZNF114, ZNF321P, ZNF485, ZNF587, ZNF653, ZNF669, ZNF789, ZNF799, ZSCAN18

Down-regulated or lower (250):
ABCC8 ABHD15 AC006486.9 AC096949.1 AGTPBP1 AL109923.1 AL513122.1 ANAPC7 ANGEL2 ANKRD33B ANKRD45 ANXA2R AP5B1 APOBEC3G ARK2C ARK2N ARPIN-AP3S2 ARPP21 ATG4A ATP7A AURKB B3GALT1 B3GNT9 BAG5 BANP
BEST3 BORA BSCL2 BTBD18 CACNA2D3 CARD9 CASTOR3P CAV1 CCNH CDAN1 CDT1 CELSR3 CEP72 CERS6 CFAP263 CHRNA5 CLCN4 CYB5D1 CYP3A43 DDX55 DEDD DHRS11 DOCK3 DPP3P2 DPY19L2
DPYSL2 EEF1AKMT3 EGF EIF1B EIF3FP1 EIF5B ELOA3DP ENOX2 ESD FAM120B FASTK FBXO31 FBXO42 FBXO7 FMO1 GATA6 GEMIN5 GLIPR2 GLUD1P3 GMIP GPC6 GPX3 GTF2H1 H4C15 HACD1
HOGA1 HPCAL1 HPSE HSFX1 HSPB8 ID3 IL17RB INSC ISCA1 ITGA2 JADE3 JAK1 JAM3 KAT8 KCMF1 KCTD5 KIAA0408 KLHDC7A LA16C-306E5.2 LIMCH1 LRRC73 LTA4H MALSU1 MAMDC4 MAPK11
MED21 MED22 MED29 MED31 MGME1 MIMS2 MOCS1 MSS51 MYB NAF1 NAGS NALCN NAP1L6P NECTIN4 NEK3 NPHP3-ACAD11 NPY6RP NRGN NUCLEOLINP1 NUP62 NUTM2A OR7E14P OXCT1 PALB2 PALM2AKAP2
PARN PARP16 PCDH10 PCDHGB1 PCYOX1L PEMT PFKFB3 PGP PKIG PLA2G10 POC1B-GALNT4 POM121B PPCDC PPIAP22 PPP2R2B PREX1 PRKN PRMT9 PSMC1P1 PSMD4 PSMG1 PTBP1 PTHLH PTPN13 PWWP3B
PYURF RALGAPB RARG RASL11A RBM20 RFESD RGS9 RHEBP1 RHOBTB3 RHOT1 RLF RNF43 RP11-111K18.1 RP11-124D2.7 RP11-163E9.2 RP11-468E2.2 RP11-500M8.7 RP11-505K9.4 RP11-603J24.9 RP11-61N20.3 RP11-62J1.3 RP11-651P23.4 RP11-677M14.5 RP11-697E23.1 RP5-862P8.2
RSPH3 RTEL1 RUMY4 SAMHD1 SARNP SIK3 SINHCAF SIRT4 SLC1A4 SLC25A51 SLC29A3 SLC6A16 SLC71A1 SLC7A8 SLITRK1 SMAD9 SMG8 SMIM11 SMPD4 SMS SNAP47 SNRPA SNUPN SPATA18 SPATA24
SPMIP4 SRGAP2D SRPK3 ST6GAL2 STK32C STN1 STRADA SYT9 TAOK2 TESK2 THOC3 TLCD4-RWDD3 TMED6 TMEM147 TMEM253 TMEM97 TMX2 TNFRSF11A TOR3A TRAK2 TRIM16L TSPAN2 TTI1 TUBG1P UBR3
UBTD1 VENTXP5 VEPH1 WASHC2A WDR24 WDR76 YAE1 ZACN ZBTB45P1 ZBTB6 ZC3H3 ZDHHC24 ZNF181 ZNF346 ZNF438 ZNF443 ZNF658B ZNF682 ZNF701 ZNF746 ZNF8-ERVK3-1 ZNF836 ZNF879 ZNF969P ZNRF2P1
